Organism: Homo sapiens
Source: Harmonizome dataset LINCS L1000 CMAP Chemical Perturbation Consensus Signatures
Set type: small molecule perturbation
Association: gene-small molecule associations by differential expression of gene following small molecule perturbation
Measurement: gene expression by L1000 assay

Increased expression (71):
- PAK1 (p21 (RAC1) activated kinase 1)
- NUDT9 (nudix hydrolase 9)
- SYNGR3 (synaptogyrin 3)
- NTS (neurotensin)
- CHAC1 (ChaC glutathione specific gamma-glutamylcyclotransferase 1)
- TCTA (T cell leukemia translocation altered)
- LGALS2 (galectin 2)
- CD101 (CD101 molecule)
- PLEKHO1 (pleckstrin homology domain containing O1)
- PPM1H (protein phosphatase, Mg2+/Mn2+ dependent 1H)
- KLF4 (KLF transcription factor 4)
- TLR8 (toll like receptor 8)
- HNF4G (hepatocyte nuclear factor 4 gamma)
- SUCLA2 (succinate-CoA ligase ADP-forming subunit beta)
- LCP1 (lymphocyte cytosolic protein 1)
- CD84 (CD84 molecule)
- ACADL (acyl-CoA dehydrogenase long chain)
- CLNS1A (chloride nucleotide-sensitive channel 1A)
- SLC7A7 (solute carrier family 7 member 7)
- RNF32 (ring finger protein 32)
- AKR1C2 (aldo-keto reductase family 1 member C2)
- SH2D3C (SH2 domain containing 3C)
- COG7 (component of oligomeric golgi complex 7)
- GASK1B (golgi associated kinase 1B)
- UVRAG (UV radiation resistance associated)
- SGK1 (serum/glucocorticoid regulated kinase 1)
- CGA (glycoprotein hormones, alpha polypeptide)
- CAPN5 (calpain 5)
- COL4A5 (collagen type IV alpha 5 chain)
- ASPA (aspartoacylase)
- FRMPD4 (FERM and PDZ domain containing 4)
- DPPA4 (developmental pluripotency associated 4)
- IRAG2 (inositol 1,4,5-triphosphate receptor associated 2)
- AGR2 (anterior gradient 2, protein disulphide isomerase family member)
- AKR1C1 (aldo-keto reductase family 1 member C1)
- SNX10 (sorting nexin 10)
- AAMDC (adipogenesis associated Mth938 domain containing)
- GYG2 (glycogenin 2)
- LRP2 (LDL receptor related protein 2)
- TMEM80 (transmembrane protein 80)
- AUH (AU RNA binding methylglutaconyl-CoA hydratase)
- SLC17A6 (solute carrier family 17 member 6)
- CLEC10A (C-type lectin domain containing 10A)
- NOTCH4 (notch receptor 4)
- NECTIN3 (nectin cell adhesion molecule 3)
- CASQ1 (calsequestrin 1)
- CD1D (CD1d molecule)
- SLC19A3 (solute carrier family 19 member 3)
- GIMAP6 (GTPase, IMAP family member 6)
- CPVL (carboxypeptidase vitellogenic like)
- TRAF3IP3 (TRAF3 interacting protein 3)
- POU5F1P3 (POU class 5 homeobox 1 pseudogene 3)
- TLR7 (toll like receptor 7)
- KCNV2 (potassium voltage-gated channel modifier subfamily V member 2)
- NR1H3 (nuclear receptor subfamily 1 group H member 3)
- DNAJC22 (DnaJ heat shock protein family (Hsp40) member C22)
- CLEC2D (C-type lectin domain family 2 member D)
- IKZF1 (IKAROS family zinc finger 1)
- PLEKHG6 (pleckstrin homology and RhoGEF domain containing G6)
- SLC29A3 (solute carrier family 29 member 3)
- CAMK2G (calcium/calmodulin dependent protein kinase II gamma)
- PIK3C2A (phosphatidylinositol-4-phosphate 3-kinase catalytic subunit type 2 alpha)
- SNHG14 (small nucleolar RNA host gene 14)
- TNFAIP2 (TNF alpha induced protein 2)
- RNF7 (ring finger protein 7)
- RNF41 (ring finger protein 41)
- ASRGL1 (asparaginase and isoaspartyl peptidase 1)
- C1orf105 (chromosome 1 open reading frame 105)
- CLEC7A (C-type lectin domain containing 7A)
- ZNF415 (zinc finger protein 415)
- WAC (WW domain containing adaptor with coiled-coil)

Decreased expression (47):
EIF4G1, NFATC3, TXLNA, DLL3, ZDHHC6, JMJD6, GALNT10, MMP16, CLTC, MT2A, MDC1, RCL1, MSL2, MT1X, GPSM2, EMILIN1, TEAD1, HMGB1, MCC, PROZ, SAP30L-AS1, LTK, SPP2, RBM22, NFIC,
TSC22D4, EPHB3, ACAN, ATP8B2, ISLR, BGN, RFC5, PTPRS, SRPK1, PTCH1, ELAVL3, POGLUT1, SCRG1, TMEM45A, GRIK2, IL5RA, MGAT5, LSM12, RAPSN, SAMD14, TYMS, C1R

Gene list: BRD-K34310783
